CPC006 SNGM 6H-BRD-K41859756-10.0
Homo sapiens, Enrichr library LINCS L1000 Chem Pert

Set type: genes differentially expressed after treatment with a drug or compound
Resource: https://clue.io/

Up-regulated or higher (85):
ABHD4 ABL1 ADD3 APAF1 APEH APOC4 ASGR2 ASRGL1 ATP11B BBLN BRCA2 BSPRY C5 CASQ2 CCDC144A CCL25 CDH3 CDK10 CENPC CHST5 CNKSR1 CNOT7 CNTN1 CTRB2 DHFR
DICER1 DTL DVL1 ECEL1 EML3 EPN2 EPS8 FAM234B GGCX GRK6 GRM4 GTF2F1 HFE HMGA2 HNF4G HNRNPH2 HSP90B1 HSPH1 INTS9 ITGB3 LOX MBNL1 MELK MIS18A MOG
MVB12B NPBWR2 NR2F6 NREP NRXN2 OTOF P2RY13 PEG3 PHGDH PLS1 PMP22 PMPCA PNLIPRP2 POLG2 POU3F2 PRKAG2 PRLR PTK2B PTMA RARB RPA2 RPL39L SMARCD2 SPATA6 ST3GAL6
STAMBP STIMATE TACC2 TBC1D1 TCF20 TMEM132A TPM1 UBE3B UBQLN2 ZNF586

Down-regulated or lower (65):
- ACVR2B (activin A receptor type 2B)
- ADAR (adenosine deaminase RNA specific)
- ADM (adrenomedullin)
- AGXT (alanine--glyoxylate aminotransferase)
- ALOX5AP (arachidonate 5-lipoxygenase activating protein)
- ALPL (alkaline phosphatase, biomineralization associated)
- AMDHD2 (amidohydrolase domain containing 2)
- APOOL (apolipoprotein O like)
- ARHGAP33 (Rho GTPase activating protein 33)
- ARMH3 (armadillo like helical domain containing 3)
- ASF1B (anti-silencing function 1B histone chaperone)
- ASMT (acetylserotonin O-methyltransferase)
- ATF5 (activating transcription factor 5)
- ATP2A3 (ATPase sarcoplasmic/endoplasmic reticulum Ca2+ transporting 3)
- ATP2B1 (ATPase plasma membrane Ca2+ transporting 1)
- AVEN (apoptosis and caspase activation inhibitor)
- BABAM2 (BRISC and BRCA1 A complex member 2)
- BBS10 (Bardet-Biedl syndrome 10)
- BHMT2 (betaine--homocysteine S-methyltransferase 2)
- BRAP (BRCA1 associated protein)
- CBX8 (chromobox 8)
- CCDC33 (coiled-coil domain containing 33)
- CD46 (CD46 molecule)
- CD7 (CD7 molecule)
- CD8B (CD8 subunit beta)
- CDC14B (cell division cycle 14B)
- CLEC7A (C-type lectin domain containing 7A)
- COMT (catechol-O-methyltransferase)
- DKK3 (dickkopf Wnt signaling pathway inhibitor 3)
- DRD1 (dopamine receptor D1)
- DTNA (dystrobrevin alpha)
- DTNB (dystrobrevin beta)
- DUSP3 (dual specificity phosphatase 3)
- EIF5A (eukaryotic translation initiation factor 5A)
- ERG28 (ergosterol biosynthesis 28 homolog)
- ESS2 (ess-2 spliceosome associated protein)
- FAM182B (family with sequence similarity 182 member B)
- GABRA4 (gamma-aminobutyric acid type A receptor subunit alpha4)
- GET3 (guided entry of tail-anchored proteins factor 3, ATPase)
- GRAMD1C (GRAM domain containing 1C)
- HAVCR1 (hepatitis A virus cellular receptor 1)
- HBB (hemoglobin subunit beta)
- HEBP1 (heme binding protein 1)
- HLF (HLF transcription factor, PAR bZIP family member)
- HLTF (helicase like transcription factor)
- IL6ST (interleukin 6 cytokine family signal transducer)
- IQGAP1 (IQ motif containing GTPase activating protein 1)
- IREB2 (iron responsive element binding protein 2)
- ITCH (itchy E3 ubiquitin protein ligase)
- KRTAP9-9 (keratin associated protein 9-9)
- LRP10 (LDL receptor related protein 10)
- MFSD1 (major facilitator superfamily domain containing 1)
- NOP14-AS1 (NOP14 antisense RNA 1)
- NRSN2 (neurensin 2)
- NRTN (neurturin)
- NTRK2 (neurotrophic receptor tyrosine kinase 2)
- PPID (peptidylprolyl isomerase D)
- RMC1 (regulator of MON1-CCZ1)
- TOR1A (torsin family 1 member A)
- UBE3C (ubiquitin protein ligase E3C)
- ZNHIT3 (zinc finger HIT-type containing 3)
- ZSCAN12 (zinc finger and SCAN domain containing 12)
- ZSCAN16 (zinc finger and SCAN domain containing 16)
- ZYX (zyxin)
- ZZEF1 (zinc finger ZZ-type and EF-hand domain containing 1)
